Gene list: Lhx1 KO mouse GSE7257 sample 325
Species: Mus musculus
Database: Enrichr library Gene Perturbations from GEO
Study: GSE7257
Set type: genes differentially expressed after knockdown, knockout, mutation or overexpression of the named gene
Resource: http://www.ncbi.nlm.nih.gov/geo/

Up-regulated or higher (314):
A430005L14Rik Ackr3 Adh1 Ahcy Akap12 Alg8 Arl6ip1 Atp5f1a Atp5f1d Atp5me Atp5mf Atp6v0c Atp6v0d1 Atp6v0e AU020206 Bambi BC023829 BC031181 BC094435 Bex3 Bmp4 Bmper C1qtnf12 C77673 Cachd1
Calr Cd81 Cdh2 Cdh4 Cdipt Cdk4 Cfl1 Cggbp1 Cited2 Ckap4 Cks2 Clic4 Clptm1l Cmip Cnksr3 Cnpy4 Col18a1 Col4a2 Cops9 Cox5a Cox5b Cox6a1 Cox6b1 Cox6c Cox7a2
Cpm Cpsf1 Crabp2 Creg1 Creld2 Crybg3 Csrp2 Ctsl Cyb5r1 Dad1 Dhcr7 Dap3 Dsp Dusp9 Dync1h1 Edf1 Eif3c Eif3d Eif3f Eif3i Eif3k Elmod2 Elp5 Emc10 Emc3
Eno1b Entpd4 Epb41l4a Ergic3 Ero1a F2r Fau Fbxl20 Fgfrl1 Fhip2b Fn1 Foxc2 Fzd2 Fzd7 Gapdh Gas1 Gba1 Gm10335 Gm12191 Gm16374 Gm4076 Gm5526 Gm5805 Gnai2 Gng5
Golm1 Gpx6 Grn H19 H2ax H2az2 H2bc13 Hacd2 Hax1 Hba-a2 Hdac6 Hexa Higd1c Higd2a Hnrnpa0 Hoxb5os Hoxd10 Hs3st6 Hsd11b2 Hspd1 Hunk Hyal2 Idh3g Ifi30 Ifitm2
Ift140 Igf2 Igfbp4 Igfbp5 Igsf8 Impdh2 Incenp Iqgap1 Jund Krtcap2 Laptm4b Ldhb Lhfpl2 Lhx1os LOC100044627 LOC100503611 LOC100504837 LOC100505088 LOC630855 Lrwd1 Mboat2 Mcm3ap Mcm7 Mdh2 Mdk
Mfge8 Mmp2 Mogs Mtres1 Myl12b Mylk Naa38 Naxe Nckap1 Ndufa1 Ndufa13 Ndufa3 Ndufb7 Ndufc1 Ndufc2 Nfu1 Ngdn Nono Npc2 Npy Nr2f1 Nt5dc2 Nucb1 Nup37 Ogfod3
Osbpl2 Oser1 Paip2 Park7 Pbx3 Pdcd5 Pdgfa Pdgfc Pdia5 Pdpn Pebp1 Pgd Phf5a Phgdh Pigo Pigq Pik3r4 Plin2 Plp2 Pnp Pnp2 Poglut1 Poglut2 Pole Polr2b
Polrmt Pom121 Ppib Ppp2r1a Pqbp1 Prom1 Prpsap1 Psma2 Ptma Ptprf Pxdn Qdpr Rcn1 Rcn2 Rcn3 Rdh10 Rer1 Rhoq Rhou Rnf145 Rnf26 Rpl18a Rpl23a Rpl26 Rpl35a
Rpl36al Rpl4 Rpl7a Rpl8 Rplp2 Rpn1 Rpn2 Rps10 Rps15 Rps17 Rps21 Rps23 Rps27a Rps28 Rps29 Rps3a1 Rundc3b Samm50 Sar1b Scara3 Scube3 Sel1l3 Serpinh1 Sfrp2 Shisa5
Shroom3 Slc12a2 Slc25a3 Slc25a39 Slit2 Smarcd2 Snap47 Sorl1 Spata13 Spats2 Spint2 Spry1 Sptan1 Sqle Srsf4 St6gal1 Stt3b Supt5 Tacc2 Tecr Tenm4 Tm2d2 Tmbim6 Tmem131 Tmem132a
Tmem147 Tmem14c Tmem176a Tmem176b Tmem178 Tmem98 Tmsb10 Tmx1 Tmx2 Tomm6 Trim25 Trim28 Trip6 Trmt112 Tsc22d1 Tspan13 Tspan3 Ttc13 Tubb5 Txndc15 Ubb-ps Ubc Ube2c Ube2h Uba52
Unc50 Unc5c Uncx Uqcr11 Uqcrc1 Vegfc Vkorc1 Wfdc2 Wnt4 Ywhae Zfp503 Zfp516 Zfp647 Zmpste24

Down-regulated or lower (286):
Hnrnph1 Stub1 Moxd1 Tcp1 Rpl27 Ddx39a Ppm1b Nipsnap3b Dnajc9 Mtm1 Dll1 Cbfb Atp6v1f Rpl14 Naxd Fstl1 Hdac2 Srsf3 Wdr3 Golga7 Jag1 Dkk1 Gm10268 Rpl11 Ctnnbl1
Dhx40 Snrpe Prnp Eif4a2 Tab3 Rps16-ps2 Eif2s1 S100a16 Rpl34 Hsp90b1 Gps1 5930433N17Rik Pum3 Gjc1 BC003965 Hnrnpdl Donson Gm8225 Vdac1 Cct7 Mest Snhg6 Cul1 Rps7 Emg1
Atp5mc3 Atp5f1c Ctps1 Snhg5 Mppe1 Col1a2 Dmac1 Rpl37rt Hint1 Nop56 Rps6-ps2 Ppid Rps13 Lyar Snx17 Fnbp1l Frmd4a Cthrc1 Atp10d Col3a1 Gid8 Psmb5 Srsf9 Mir17hg Dnajb11
Pptc7 Eci2 Rpl31 1600020E01Rik Psmd14 Ufc1 GM20253 AI503316 Slc37a4 Psma5 Yeats4 Eif5 Lhx1 Rpl15 Tsr1 Rpl19 Mrpl39 Cers5 Mad2l1 Ppp4c Sh3gl3 Nxt1 Pfdn4 LOC100503721 Gmnn
Srsf7 Psma7 Ccnl1 Btbd1 Ubxn1 Ifrd1 Pds5a Tmem234 Mrpl11 Myh10 Hspe1 Egr1 Rpl28 Hsph1 Atad3a Chchd2 Irx3 Gm13430 Emx2 Ahsa2 LOC100048552 Timm23 1810009A15Rik Lgals1 Ddx5
Rrs1 Ggh Rplp1 Pip4p2 Pcna Pabpn1 Anp32b Clk1 Dctd Lrrc8d Zranb2 H3f5 Gcsh Hnrnpk Basp1 Fkbp3 Snhg8 Shisa3 Rps18-ps6 Rps19 Serbp1 Armc10 Rab11a Dut 2810427A07Rik
Gm2897 Calb1 Gpc3 Lama1 Tril Mat2a Ezh2 Fam111a Arglu1 Ints11 Zfand6 Tipin Pkdcc Snord47 Gm19579 Snord104 Fdx1 Tmsb4x Emc2 Rtraf Gm16409 Prpf19 Aplnr LOC100503055 2410004B18Rik
Pigf Clu Rpl10a Cmpk1 Rprm D8Ertd738e Dtymk Ano1 Ivns1abp Gnl3 Uqcrb Stx7 Cyb5a Rab9 Vdac3 Cnbp Actr3 Xist Nup107 Selenop Hnrnpa3 Cycs Manf Slc40a1 Thap12
Haus3 Morf4l1 Glod4 Adnp Slbp Ap1s2 Gm266 GM3601 Ints6l Brix1 2810001A02Rik Chtop Hmgb1 Gm3373 Psmb4 Smim15 Rps25 Psat1 Ruvbl1 Rps2 Atp6v1g1 Sumo1 Naa20 Cadps2 Zwilch
Ran Htra2 Uqcrc2 Hgh1 Pcbd1 Ythdc1 Lztr1 Pgk1 Appl2 H3f3b Ssrp1 Nek9 Dnajc10 Uba2 Tpm4 Zfp280c Rrm2 Wdr11 Sptssa Srsf5 Hmgn1 Timm10 Hmgb3 Sgpp2 Dkc1
Slc25a36 Efemp1 Postn Acat1 Lratd2 Ssr3 Gng10 Tmem87a Nifk Morf4l1-ps1 Siva1 Cldn5 1110038B12Rik Klhdc2 Dstn Lars1 Pus7 Oaz1-ps Ccnd1 Rbbp7 Eif2s3x Cct6a Bex1 Drosha Hmgn2-ps1
Rpl17 Timm8a1 Dhx15 Rpl6 Piezo1 Hbb-y Nme2 Cdca7l Cpne1 Preb Snhg1
